# Colon Intestine-Specific Nkx2 Mutant GSE78902 1

Organism: Mus musculus
Source: Enrichr library RNAseq Automatic GEO Signatures Mouse
Set type: genes differentially expressed between conditions of a GEO RNA-seq study

Up-regulated or higher (249):
1110059E24Rik, 9930111J21Rik1, Abcc1, Acaca, Actc1, Adcy2, Afm, Ahcyl, Akr1b8, Aldh1a1, Ankrd26, Anxa1, Apol9a, Aqp4, Arx, Aspn, Tat, Atf3, Rad54l, B3gnt2, Batf2, BC049715, BC089597, Brwd3, Card14,
Carmil1, Cass4, Ccdc198, Ccdc86, Ccnjl, Cd38, Cdc42ep2, Cdhr4, Cenpf, Cenpi, Cfap74, Cip2a, Clca4a, Col12a1, Cptp, Creb5, Cpn1, Cyp2e1, D5Ertd579e, Dcdc2a, Dcp2, Ddah1, Ddx39a, Dmbt1, Dnah8,
Duox1, Duoxa1, E2f8, Eeig2, Eln, Entpd4, Entpd4b, Epb41l3, Erhrt-ps, Esco2, F10, F830016B08Rik, Fam219b, Fn1, Foxm1, Frrs1, Fstl1, Gad1-ps, Gbe1, Gbp5, Gch1, Gdpd3, Gfra3, Ghrl, Gipr,
Gk, Glo1, Gm10171, Gm10221, GM10800, GM11518, Gm12896, Gm14046, Gm14288, Gm14584, Gm15501, GM15662, Gm16297, Gm16867, Gm20431, Gm20482, Gm20708, Gm21451, Gm4631, Gm4724, Gm6793, Gm8116, Gm9790, Gpatch4, Gpn1,
Gpx2, H1f3, H1f4, H1f5, H2ac12, H2bc18, H3c10, H3c11, H3c2, H4c1, H4c18, H4c3, H4c4, H4c8, Haspin, Heatr1, Herc6, Hmmr, Homer2, Hspa12a, Hspe1, Ifrd1, Igfbp2, Igkv1-122, Igkv13-85,
Igkv3-12, Igkv4-53, Il1rn, Il21, Ints2, Itgb6, Knl1, Lars2, Lmo7, Lrp1, Lrp8, Lsm3, Ly6g, Ly6m, Ly75, Lpcat4, Mcfd2, Mlkl, Mrpl12, Mrps18b, Mt1, Mtfr2, Muc4, Mup10, N4bp2,
Naa15, Naip6, Nat8f4, Nlrx1, Nmd3, Nrip1, Nudt5, Nup160, Nvl, Oas1g, Oas2, Pak6, Pakap, Pam16l, Pcdh17, Pdk4, Peg3, Per2, Pih1d2, Pla2g4c, Pla2g5, Plac9, Plaur, Pnoc, Pnp2,
Pnpla3, Ppp1r3e, Psmb5, Ptk6, Pyy, Rad54b, Rbm28, Rbpj-ps3, Rdh16, Rdh9, Reep4, Reg3d, Rhbdl2, Rhod, Rnf24, RP24-560O24.2, Rpl30, Rpl39l, Rps27a-ps2, Rrm1, S100a14, S100a16, Sack1c, Sec61g, Selenoi,
Serpina3k, Shq1, Sirpb1b, Slc13a1, Slc16a4, Slc35b1, Slc3a1, Slc51b, Slc5a9, Slc6a7, Slc6a8, Slc7a9, Slfn4, Slfn9, Sprr2b, Stk38l, Suox, Syndig1l, Tceanc2, Tdo2, Tfrc, Thnsl1, Timm9, Tk1, Tlr4,
Tlr6, Tm6sf2, Tmem254, Tmem260, Tmem38b, Tmem92, Tnip3, Trim10, Trim15, Trim6, Unc5a, Vcan, Blm, Wdhd1, Wdr44, Xlr3a, Xlr3b, Zdhhc2, Pex1, Zfp456, Zfp97, Zfp971, Zfp972, Zmat4

Down-regulated or lower (250):
Cbx7, Ces1d, Ddit4, Zbtb4, Ccl21a, Atoh1, Calcoco1, Wdr45, Man1c1, Mical1, Adh1, Cd7, Aldh7a1, Rps18-ps5, Spns2, Edn1, Ypel3, H2-T13, Cbfa2t3, Glul, Tpp1, H2-T11-ps, Oaz2, Igfbp6, Trgc2,
Acbd4, Slc18a1, Kcnip1, Timp2, Cryz, Gsdmc4, Ptms, Dcn, Dixdc1, Jmjd8, Gm14648, Vnn1, Tac1, Mmp15, Hbb-bs, Gm3375, Igfbp3, Arl4d, Gm13340, Zfp1009, Fyn, Arhgef25, Fgfr2, Gal3st2c, St3gal5,
Cdk19, Phospho1, Tmem9, H2-D1, Gzmb, Igkv12-89, Gm7887, Gabarapl1, Pink1, Ctsd, Gm2606, Ccl5, Prss41, Prcp, Cpm, Cyp2c66, Eef2, Rep15, Gm20547, Ctdsp2, Tcp11l2, Sult1c2, Pdk2, Foxq1, Cbarp,
Foxa2, Ighv5-9, Id2, Amigo2, Thap3, Tmem50a, Igkv1-99, Hr, Upk3b, Ano10, Phf1, Mxd4, Appl2, Rnps1-ps, Cpe, Galm, Thbs1, Pabpc1, Mt2, Map1lc3a, Csad, Qdpr, Lbh, Bckdha, Gsdmcl-ps,
Igkv5-48, Slc9a5, Ahcy, Slc15a2, Gm14822, Tgfbr3, Sgk1, Dapk1, Trbc2, Chgb, Aldh1a3, Zc3h12d, GM28046, Gstt1, Agtr1a, Lypd8l, Ighv1-64, Grcc10, Shisa2, Igkv3-2, Rgs1, CAAA01147332.1, Hexb, Gm12191, Mta1,
Fam117a, Hdac5, Wif1, H2-DMb2, Zfp36l1, Thumpd3, Igkv4-72, Pls3, Itpr1, Insl5, Hoxb8, Prkacb, Fam3c, Tpsg1, Igkv1-135, Enpp5, Ctxn1, Adra2a, Sesn2, Igkv10-96, Igkv11-125, Rnf152, Ighv14-4, Sik1, Rnase4,
Chd9, Hmga1b, Srgap3, Atp6v0c-ps2, Filip1, Pitx2, Sprr2a3, Msln, Aebp1, Pnpo, Rab37, Fam107b, Ptprt, Ramp1, Chga, Rhbdf1, Slc37a2, Fam43a, Gsdmc2, Ighv7-3, Gsdmc3, Cblb, Gm45062, Pals2, Gsdmcl2,
Dll4, Ppt2, Slc24a3, Camk1, Igfbp5, Gde1, Creg1, Mturn, Bkgd, Hba-a2, Ninj1, Gas6, A1cf, Mmp7, Als2cl, Trf, Sun2, Ctse, H2-T10, Unkl, Jhy, Rab2b, Camk2n1, Arg2, Pbxip1,
Ccpg1, Man1a, Cyp27a1, Rnf13, Glo1-ps, Herpud1, Mboat2, Dusp4, Dio1, Slc2a8, Apoe, Nbl1, Gm11224, Il7r, Tmt1a, Gba2, Rad9b, Pcsk1n, Atp13a2, Btg2, Septin6, Reg4, Klhl24, Gpr137b, Cxcl14,
Tsc22d1, Iglv3, Pla2g3, Sp4, Fcgrt, Rpl19-ps11, Ogn, Ctsw, Rps18-ps6, Cnbd2, Tph1, Igkv8-16, Gm14292, Zfp667, Plcd3, Tcn2, Cxcl12, Eno2, Gm21988, Cpxm2, Ighv3-5, Pcdhga8, Pakap, Tmem64, Sik3

Study: GSE78902
